ZFP42 KD MOUSE GSE9978 CREEDSID GENE 1334 UP
Mus musculus (genes given as human orthologs), ChEA3 benchmark signatures

Content: genes that go up after a single transcription factor is knocked out, knocked down or overexpressed (GEO study)

Genes (381):
AARD, AASDHPPT, ABCE1, ABCG2, ABT1, ACADM, ACTL6A, ACTN4, AGGF1, AHSA1, AIFM1, AIMP2, ANAPC10, ARCN1, ASNS, ATP5MF, ATP5MK, ATP5PD, ATP5PF, BCAP31, BCAT1, BIRC5, BSG, CACYBP, CALCOCO2,
CALR, CAPZA1, CBX3, CCDC3, CCNG1, CCT5, CCT7, CCZ1, CD9, CDC20, CDC34, CDC42, CDC5L, CDK1, CEP55, CFDP1, CISD1, CKAP2, CKS2, CLP1, CNBP, COX17, COX4I1, COX5A, COX6C,
COX7A2, CRIPTO, CRLF3, CSE1L, CSRP2, CSTF2T, CTNNAL1, CYC1, CYCS, CYFIP1, DCAF13, DCTN6, DCTPP1, DDX1, DDX20, DDX3Y, DDX4, DEK, DHX15, DHX16, DMAC1, DNMT3L, DNTTIP2, DPPA2, DPPA4,
DPY30, DYNLL1, E2F5, ECT2, EFTUD2, EIF2S2, EIF3C, EIF3E, EIF3F, EIF3I, EIF3K, EIF4A2, EIF4A3, EIF4E2, ELOB, EMC2, EMG1, ERAS, ESF1, ESRRB, ETFA, EZH2, FBL, FBXO15, FBXO5,
FCF1, FDX1, FEN1, FKBP6, FNTA, FUBP3, FYRD1, G3BP2, GABARAPL2, GCSH, GET3, GINS4, GLRX3, GLUD1, GNPAT, GPS1, GSK3A, GTF2F2, GTPBP4, H2AX, H2AZ1, H2AZ2, H3-3B, HAT1, HAX1,
HMMR, HNRNPA1, HNRNPH1, HNRNPK, HNRNPR, HNRNPU, HSD17B11, HSP90B1, HSPA5, HSPA8, HSPB1, IFITM1, IFITM2, IGFBP2, IK, JAM2, JARID2, KDM2B, KDM3A, KLHL13, KPNA2, L1TD1, LAMP1, LARP4, LIG1,
LLPH, LMNB1, LRPAP1, LRRC59, LSM3, LSM4, LYAR, LYPLA1, MACROH2A2, MAGEB16, MAGOH, MANBA, MANF, MARS1, MCM4, MCM7, MCTS2, MDH1, MDH2, MED18, MED28, MEST, MORF4L2, MREG, MRPL22,
MRPL23, MRPL28, MRPL39, MRPL42, MRPL45, MRPS22, MRPS30, MRTO4, MSH6, MT2A, MTF2, MYBBP1A, MYBL2, MYL11, NAA20, NAA38, NAE1, NANOG, NCAPH, NCBP1, NCKAP1, NDUFA1, NDUFA12, NDUFA13, NDUFA8,
NDUFB10, NDUFB6, NDUFB7, NDUFS6, NDUFV1, NDUFV2, NEDD8, NEFH, NELFA, NINL, NME1, NOCT, NOP10, NPTN, NR0B1, NR4A1, NSFL1C, NUDCD2, NUDT1, NUDT4, NUDT9, NUP88, NUP93, OOEP, P4HB,
PAIP2, PARK7, PARL, PBK, PCBP1, PEX13, PFDN6, PHC1, PIK3CD, PIN1, PLK1, PNO1, PNP, POLD2, POLR1H, POLR2B, POM121, POMP, PPA1, PPIB, PPID, PPP1CB, PRDX1, PRPF8, PSMA2,
PSMA5, PSMB3, PSMB5, PSMB6, PSMC2, PSMC4, PSMD12, PSMD4, PSMD8, PSMG1, PTBP1, PTTG1, QDPR, RAB1A, RAB5A, RAD21, RAD51, RANGRF, RARS1, RBBP7, RBM45, RBMXL1, RBPJ, RDM1, RFC4,
RFC5, RHEB, RMND5B, RNF187, RPA1, RPA3, RPL39L, RPS25, RPS27L, RPS6KA1, RRM1, RSL24D1, RUVBL1, RUVBL2, SAP30, SAR1B, SCPEP1, SDHB, SEC23B, SENP3, SEPHS2, SEPTIN7, SF3B4, SF3B5, SFPQ,
SFR1, SIRT1, SLC25A4, SLC25A5, SLC29A1, SLC2A3, SLC35B1, SMAD7, SMU1, SNHG3, SNHG6, SNHG8, SNRNP40, SNRPA, SNRPA1, SNRPD2, SNRPE, SNRPG, SNRPN, SNU13, SNX2, SNX5, SOX2, SPP1, SPTAN1,
SPTBN1, SRRT, SRSF7, SSR2, STIP1, STT3A, SUCLG1, SUGT1, SUZ12, SWI5, SYCE1, TAF9, TARDBP, TBCA, TCEA1, TCERG1, TCL1A, TDH, TEX10, TFG, TIMM10, TIMM17A, TIMM23, TMEM11, TMEM131,
TMEM259, TMEM64, TOMM20, TOMM5, TOMM6, TRAPPC8, TRIM25, U2AF2, UBC, UBE2A, UBE2C, UBE2V1, UCHL3, UPF3A, UPP1, UQCR10, UQCRC1, UQCRC2, UQCRFS1, UQCRH, VAPA, VBP1, VCP, VDAC3, VPS35,
XPO1, YWHAH, YWHAQ, ZCCHC10, ZIC3, ZMYM1
